Gene list: LJP008 HA1E 24H-belinostat-10
Species: Homo sapiens
Database: Enrichr library LINCS L1000 Chem Pert
Set type: genes differentially expressed after treatment with a drug or compound
Resource: https://clue.io/

Up-regulated or higher (153):
AAMDC ABCG1 ABCG2 ADIRF ADRB2 AKR1B10 AKR1C1 AKR1C2 AKR1C3 ALDOA ALDOC AREG ASMTL ATF3 ATG2A ATP1B1 AVPI1 BAMBI BLVRB CA2 CAMK2N1 CD24 CDH1 CDKN1A CFD
CHGB CITED2 CPD CREM CSTA CXADR CYB5R1 CYP26B1 DDX10 DNAJB1 DUSP6 DYRK3 EDNRB EEF1A2 EFHD1 EIF5B ENAH ENPP1 EPAS1 EPHX1 FBXO2 FOSB FRZB FYN G6PD
GDF15 GM2A GMCL1 GNS GRK5 GRN GSN H1-2 HEBP1 HERC5 HHEX HOXA5 IFI27 IFI6 IFIT1 IL6R INSR ISG15 ITM2A JAG1 JARID2 JUNB KIF5C KLHL21 KLHL24
LGMN LIPA LOC100272216 LTA4H MAF MALT1 MAN1A1 MAOB MAPT MCOLN1 MEF2C MICA MKNK2 MTUS1 NDNF NEBL NQO1 NQO2 NR4A2 OAT PBXIP1 PDPK1 PEG10 PEG3 PLA2G15
PLAAT3 POLR1D PRDX2 PRKAR2B PRKCZ PSPH PTGDS PTPN1 RAB11FIP1 RAP1GAP RFC5 RGS10 RPS6KA1 RUNX3 S100P SAT1 SCGB2A2 SCPEP1 SELENOP SERINC5 SERPINA5 SHC1 SKAP2 SKIC2 SLC39A6
SLC46A3 SPIB SPINK2 SQSTM1 SRD5A1 ST3GAL5 STAT1 STN1 STOM STXBP1 TENT5A TFRC TGFB1 THBD TIMP3 TKT TOB1 TPD52 TPD52L1 TPP1 TSPAN13 TSPYL2 VAMP1 VWA5A WFS1
ZDHHC11 ZFP36 ZNF331

Down-regulated or lower (168):
TUSC3, XBP1, PDZK1IP1, MCM5, TLCD3A, TPM1, NME4, SUMO3, KLK11, PSMB6, SINHCAF, YWHAE, NFKBIA, RNH1, LOXL1, NUP50, CCNB2, DCTD, PDGFC, OBSL1, FIS1, COL6A1, ADAM12, TP53, IGKC,
FLOT1, ABCC4, TCEAL4, CAPN2, HMGB1, COL1A1, ZWINT, RGS4, PDGFA, BCLAF1, ZMYND11, KEAP1, GBE1, TGFB1I1, COA3, HMGB2, DRAM1, CBR3, PDE10A, LOX, SORBS3, FHL2, IGHM, HDGF, SPAG7,
MECOM, LANCL2, SMAGP, ACOT9, FKBP11, PRDX4, LAMC1, CFLAR, ACAT2, FNDC3B, OXTR, DPYSL3, PLBD1, SMYD2, MBNL1, TM4SF1, ITGB5, LMNB1, MRPL15, FZD7, DOCK10, RTN4, FBN1, S100A11, IFNGR2,
PSMB8, PEA15, PCP4, IGLJ3, CA12, SRSF7, XIST, DEK, MAP4K4, CNN3, EIF4B, ADI1, LOXL2, NBN, MLLT11, MARCKS, C6orf62, CDH2, SDC2, PAX8, GBP1, TNFAIP2, RAD23B, CFI, BASP1,
HOXB2, LAMB1, APOBEC3B, RGS5, COL5A2, SFRP1, HAS2, ID4, MICALL1, TMSB15B, RIPK2, CKAP4, IGL, NSMAF, BIRC5, LCN2, PTX3, SENP6, CDC42EP3, RCN1, MAFF, IGHD, SPRY2, MOK, SERPINH1,
ATXN10, CNPY2, ANK3, IGFBP2, UCHL1, PLK1, MDK, EMP3, PLOD2, EIF5, HDGFL3, IFI16, FSTL1, IFRD2, MEIS1, AK4, HNRNPDL, ENC1, RANGRF, AOC1, COL6A2, UBE2C, PLCB1, HDDC2, TRAF1,
CDKN2A, ANXA1, CCL2, TNS3, TYMS, FOSL1, JCHAIN, PGM1, MAL, CD58, UFC1, WT1, PLTP, PPIB, TP53I3, KPNB1, VCAN, NIBAN1
